Gene set: Carbamazepine-490 mg/kg in CMC-Rat-Liver-1d
Species: Rattus norvegicus
Database: Enrichr library DrugMatrix
Set type: genes differentially expressed in rat or human cells and tissues after a compound
Resource: https://ntp.niehs.nih.gov/drugmatrix/

Up-regulated or higher (306):
Abcb11, Abcc2, Abcc3, Acaa1b, Acaa2, Acox2, Acy1, Adamts1, Adi1, Ak2, Ak3, Akap11, Akap4, Akr1a1, Akr1c14, Akr7a3, Alas1, Aldh6a1, Anp32a, Aox1, Ap2m1, Apoe, Arg1, As3mt, Tat,
Atp5f1c, Atp5f1d, Atp5mc1, Azgp1, Bkgd, Bnip3l, Bola1, Bri3, Btf3, Btg2, Bud23, C1qbp, Cavin3, Ccs, Cd74, Cdh17, Cdv3l1, Ces1c, CES5, Cfl1, Churc1, Cldn3, Clta, Clu, Cmbl,
Cmc1, Comtd1, Cox5a, Cpn1, Creg1, Ctsl, Cyb5a, Cycs, Cyp2c11, Cyp2c22, Cyp2c6, Cyp2e1, Cyp3a18, Cyp3a23-3a1, Cyp3a9, Cyp4f6, Cyp7a1, Ddc, Decr1, Dhrs3, Dohh, Dusp3, Dynll2, Ebpl, Eef2,
Eif2s1, Eif2s2, Eif3g, Eif5, Emc3, Enc1, Enpp2, Ephx1, Esd, Etf1, Etfb, Exosc4, Fabp1, Fabp7, Fam162a, Fbp1, Fbxo9, Fmo3, Ftcd, Fth1, Fyttd1, Gadd45a, Gamt, Gars1, Gch1,
Gclc, Gclm, Glyatl2, Gpat4, Grhpr, Grpel1, Gsr, Gsta2, Gstm1, Gsta3, Gstt3, Guk1, Haao, Hacl1, Herpud1, Hhex, Hmgb1, Hmgcr, Hmgn1, Hp, Hprt1, Hsd17b2, Hsd3b7, Hspa8, Hspb8, Hspe1,
Idi1, Ifrd1, Ifrd2, Inmt, Insig2, Irak1, Isca2, Jade1, Jchain, Jun, Klf15, Klf6, Klf9, Lactb2, Lamp2, Lamtor1, Lamtor2, Lgals8, LOC120102456, LOC366772, Lrpprc, Lurap1l, Map2k5, Marchf6, Mfsd2a,
Micos10, Mif, Mrpl14, Mrpl18, Mrpl43, Mrps35, Msmo1, Mvk, Myh9, Ndufa3, Ndufa5, Ndufb10, Ndufb7, Nherf1, Nipsnap3a, Nit1, Nlgn2, Nop10, Nop53, Nop9, Nploc4, Npm1, Nqo1, Nr0b2, Nr1h3,
Nudt4, Oxa1l, Pabir1, Pacc1, Paics, Pbld1, Pcbp1, Pck1, Pgam1, Pgk1, Pgrmc1, Plpp2, Pnpla2, Pon1, Ppcs, Ppm1a, Ppp1r3c, Ppp2ca, Ppp2cb, Ppp4r3a, Prdx1, Prelid1, Proc, Prps1, Psma1,
Psma4, Psma5, Psmb3, Psmb4, Psmb7, Psmc1, Psmc2, Psmc4, Psmc5, Psmd2, Psmd3, Psmd4, Psmd5, Psme2, Psme4, Ptpn21, Rab11a, Rab5if, Rack1, Rad23b, Ran, Rapgef4, Rcl1, Reep6, Retreg1,
Retsat, Rex1bd, Rexo2, RGD1561181, RGD1563521, RGD1564906, Rnf10, Rnf130, Rpl10, Rpl10a, Rps11, Rps15, Rps19, Rps3a, Rps6, Rpsa, RT1-Da, Sar1b, Sccpdh, Sdf4, Sds, Selenbp1, Selenoi, Sephs2, Slc22a1,
Slc22a18, Slc25a3, Slc38a2, Slc3a2, Smpdl3a, Snrnp200, Snrpb, Snw1, Snx5, Sod1, Sod2, Sqor, Srm, Srxn1, Stard10, Stbd1, Stmn1, Sult1e1, Tacr1, Tars1, Tbce, Tcp1, Tfrc, Timm8a1, Tmed9,
Tmem150a, Tmem205, Tmem97, Tob2, Tpsb2, Tpt1, Trir, Tsku, Tst, Tubb4b, Ube2b, Ubl3, Ubqln1, Ugdh, Ugp2, UGT1A6, Ugt2b15, Upb1, Urah, Use1, Usp14, Vdac3, Vmp1, Vps26a, Wbp2,
Xylb, Yars1, Zfp354a, Zfp36, Zwint

Down-regulated or lower (294):
A2m, Aadac, Abca8a, Abcc6, Acad8, Acadm, Acly, Acp2, Acsl1, Adh1c, Adipor2, Adora3, Adtrp, Agxt2, Ahcy, Akr1d1, Alas2, Aldh3a2, Amacr, Ankrd13c, Anpep, Apcs, Apoa1, Apoa2, Apoa5,
Apoc1, Arap1, Arf5, Arhgef19, Atp1b1, Atp5f1a, Atp5mc3, Atp6v1c1, Avpr1a, Babam2, Bckdhb, Bmal1, C13h1orf115, C2, C3, C4bpa, C4bpb, C9, Ca3, Canx, Capn15, Carhsp1, Ccdc126, Ccl6, Cd302,
Cdc50a, Cdh1, Cdo1, Cfi, Chmp5, Chst10, Cisd1, Cisd3, Clk4, Clpx, Col4a1, Comt, Cox7b, Cp, Cpb2, Creld2, Csrp1, Cth, Ctsc, Ctsf, Ctsh, Cxcl12, Cxxc5, Cyp2a2, Cyp51,
Dab2ip, Dapk1, Depp1, Dexi, Dgat2, Dhtkd1, Dlc1, Dnajc15, Dnase1l3, Dnpep, Dpyd, Dpys, Dram2, Echs1, Eef1b2, Egfr, Enpep, Ephx2, Erp29, F10, Faap24, Fads2, Fasn, Fcna, Fetub,
Fgb, Fkbp11, Flna, Fmo1, G0s2, G6pc1, Gbe1, Gc, Gchfr, Gckr, Gk, Gldc, Glod5, Glul, Gnmt, H1f0, Hadh, Hao2, Havcr1, Helz2, Hmga2, Hnrnpm, Hrg, Hsd17b6, HSD3B,
Hspa5, Htra1, Ibsp, Id3, Itih3, Itih4, Kank1, Kat2b, Kcna2, Kdelr2, Khk, Pnp, Kynu, Lage3, Ldha, Ldhal1, Lhpp, Lipc, Lman1, LOC120101643, Lrp1, Manf, Mat1a, Mbl1, Mcee,
Mdh2, Mgst1, Mogs, Mpc1, Mrps33, Msrb1, Mst1, Mtarc1, Mtarc2, Mtx2, Naxe, Ndufb11, Ndufb5, Ndufb8, Nfe2l2, Nipsnap1, Nit2, Nme2, Nnt, Notch2, Nptxr, Nr1h4, Nrep, Nsdhl, Oaf,
Otc, P4hb, Pah, Pccb, Pcolce, Pdia4, Pdia5, Pemt, Pfdn1, Pfdn5, Phb2, Pigr, Pitpnb, Pkdcc, Pklr, Plg, Plpp3, Pmvk, Pnrc1, Pc, Popdc2, Ppa1, Prdx4, Prodh1, Prodh2,
Prph, Prxl2b, Pts, Pttg1ip, Pyroxd2, Rab29, Rab38, Rarres2, Rbis, Rbp1, Rdh11, Reln, RGD1565157, Rnase4, Rnf128, Rnf19a, Rnf8, Rpl32, Rpl35a, Rpl6, Rps17, Rps20, Sc5d, Scp2, Sdc2,
Sdcbp, Sdhb, Sec11a, Sec23b, Selenof, Selenop, Serp1, Serpina10, Serpina11, Serpina3c, Serpina3m, Serpina3n, Serpind1, Serping1, Sert1, Slc10a1, Slc16a1, Slc19a2, Slc22a7, Slc34a2, Slc37a4, Slco1a1, Slco2b1, Smad5, Smim14,
Sparc, Sparcl1, Spcs3, Spp2, Srd5a1, Ssr2, St3gal6, Stac3, Stat2, Stat3, Stt3b, Sub1, Sult1a1, SULT1C1, Sult2a1, Tagln2, Taldo1, Tent2, Tgoln2, Timm10, Tm9sf2, Tmed7, Tmem176a, Tmem256, Tmem50a,
Tnfrsf9, Tram1, Tsc22d1, Tspan12, Ttc13, Txn1, Txnip, Tyrobp, Uqcc2, Uqcrh, Urod, Uso1, Vkorc1, Vtn, Wfdc2, Yipf1, Yrdc, Zfand6, Zfp36l1
